Gene list: CPC014 MCF7 6H-ei-231-10.0
Species: Homo sapiens
Database: Enrichr library LINCS L1000 Chem Pert
Set type: genes differentially expressed after treatment with a drug or compound
Resource: https://clue.io/

Up-regulated or higher (50):
- ALDOC (aldolase, fructose-bisphosphate C)
- AMACR (alpha-methylacyl-CoA racemase)
- APOE (apolipoprotein E)
- ASMTL (acetylserotonin O-methyltransferase like)
- ATG9A (autophagy related 9A)
- ATN1 (atrophin 1)
- ATP2B4 (ATPase plasma membrane Ca2+ transporting 4)
- BFSP2 (beaded filament structural protein 2)
- BNIP3L (BCL2 interacting protein 3 like)
- C2orf72 (chromosome 2 open reading frame 72)
- CAPZA2 (capping actin protein of muscle Z-line subunit alpha 2)
- CCDC30 (coiled-coil domain containing 30)
- CCL5 (C-C motif chemokine ligand 5)
- CCN2 (cellular communication network factor 2)
- CCND2 (cyclin D2)
- CDC45 (cell division cycle 45)
- CDK16 (cyclin dependent kinase 16)
- COCH (cochlin)
- CTRL (chymotrypsin like)
- CYP1A2 (cytochrome P450 family 1 subfamily A member 2)
- CYP2E1 (cytochrome P450 family 2 subfamily E member 1)
- DNAI2 (dynein axonemal intermediate chain 2)
- FGF18 (fibroblast growth factor 18)
- FRMPD1 (FERM and PDZ domain containing 1)
- FZD1 (frizzled class receptor 1)
- H2BC4 (H2B clustered histone 4)
- HACD3 (3-hydroxyacyl-CoA dehydratase 3)
- IGKC (immunoglobulin kappa constant)
- IMPG1 (interphotoreceptor matrix proteoglycan 1)
- JPT2 (Jupiter microtubule associated homolog 2)
- KCNJ12 (potassium inwardly rectifying channel subfamily J member 12)
- KRT5 (keratin 5)
- LIG3 (DNA ligase 3)
- LIMCH1 (LIM and calponin homology domains 1)
- NPR1 (natriuretic peptide receptor 1)
- NR4A2 (nuclear receptor subfamily 4 group A member 2)
- OGDH (oxoglutarate dehydrogenase)
- PATJ (PATJ crumbs cell polarity complex component)
- POU3F2 (POU class 3 homeobox 2)
- PRDM4 (PR/SET domain 4)
- PTMA (prothymosin alpha)
- PTPN6 (protein tyrosine phosphatase non-receptor type 6)
- PYY (peptide YY)
- RAB3GAP2 (RAB3 GTPase activating non-catalytic protein subunit 2)
- SH3BP5 (SH3 domain binding protein 5)
- ZNF329 (zinc finger protein 329)
- ZNF430 (zinc finger protein 430)
- ZWILCH (zwilch kinetochore protein)
- ZWINT (ZW10 interacting kinetochore protein)
- ZXDC (ZXD family zinc finger C)

Down-regulated or lower (51):
ADK ADSS2 ALDH9A1 ALDOA AMPD1 AMPD2 APBA1 APOC1 ARFIP2 ASGR1 ATAD2 ATP6V1D ATXN7L1 BECN1 BTG4 CDC20 CLEC16A CLEC1B CMC2 CMKLR1 CNKSR1 COPS8 CREBBP CSN1S1 CSN2
CXCL13 DCHS2 DDR2 DNASE2 EGR4 EPHA3 ERC2-IT1 FUBP1 GNAS ICAM3 IQGAP1 ITFG1 LYRM1 MYDGF NUSAP1 OARD1 PRB1 TFDP1 TIAM1 TSEN2 TSPAN3 TUBB6 VPS28 XK YJU2
ZNF232
